Organism: Homo sapiens
Source: Harmonizome dataset GEO Signatures of Differentially Expressed Genes for Viral Infections
Set type: virus perturbation
Association: gene-virus associations by differential expression of gene following viral infection
Measurement: gene expression by microarray

Increased expression (300):
MAJIN, NTN1, SIGLEC7, GIGYF1, DCUN1D5, CRTAM, KLHL24, CCDC74B, TRPM3, NMU, SEMG1, GNGT1, MEOX2, SMG1P1, ANKLE1, ZNF385B, DYRK3, ST8SIA5, BORCS6, ZNF568, KIF1C, MARCKS, MATCAP2, TRA2B, SLC34A2,
PPM1K, GPR183, TIMELESS, B3GNT1, PLK2, PADI4, ZNF114, PLAC1, CDK9, HOXB6, ZBTB7B, ZNF48, HAUS3, REG3A, ANP32E, PNMA8B, COQ10A, MAP3K20, LBX2, ADAM2, ITPKB, IRX5, PPFIBP1, CDHR5, ITGA9,
TRAF3, MTMR11, SLC4A9, PLD2, KLHL30, LRRC27, ERVH-6, MINDY1, EFS, TAP2, BTBD8, NCF4, MARVELD2, RBAK, TRPC5OS, PCDH19, POU2F1, ANGPTL6, NF2, ZNF519, IQCN, FAM182B, TMEM101, UBE2Q2P1, TOB2,
WWC2-AS2, CDK5R1, PDC, EXD2, IQGAP2, VASH2, CFAP74, OTOP2, YEATS2, GPR68, G3BP2, RUSC1-AS1, ZNF219, NDUFS6, GJD4, TNFSF4, DCDC1, MAPT, PLAG1, COA6, FGF12, ELF4, DEPDC4, TSEN54, SMG6,
TTTY13, DPY19L2, ARPP21, MGA, TSSK4, CHRNE, MYF6, ATP13A1, IMPG2, KRTAP17-1, HIC2, SRP72, RSPH10B, PIP4K2A, B4GALNT2, ZNF248, NET1, C1orf21, UNC5B, PHTF2, HS6ST1, SLC14A1, ESAM, ZNF600, NKAIN1,
FRAT2, ZCCHC8, GDAP1, LOC100131510, HIGD1B, BMP5, GCNT1, TBC1D24, ZCCHC4, AKT3, OFCC1, KBTBD3, FOLR3, ZP4, CREBBP, TPRXL, RPL39, NDUFAF2, POMT1, ADAMTSL3, EID2B, BCL6, MEP1A, SECISBP2L, POLH,
SPESP1, TCF12, FKBPL, AGAP10P, VRK2, SATB1, PHF8, PGAP4, SSB, CLIC5, TCAF1, TFAP2A, IGDCC4, RPS26, CEP97, GPR171, RP9, CX3CR1, POLR2H, DVL2, RAB33B, PYGM, CCDC66, CFAP206, FAM135A,
RCAN3, NRXN1, TTTY1, AMBRA1, LOC100128239, GFRA2, NTRK3, MIR124-1HG, NAGS, SGO1, SLC28A2, CHD7, P4HB, HEY1, ZNF346, CASP2, ANO6, EFNB1, DCAF4L2, CNGA4, LIMK2, ERV9-1, MKRN3, PYHIN1, SUPT7L,
PLA2G1B, SLC6A4, TRIM4, RRS1, ITGA4, SINHCAF, EML1, ZNF184, LOC100508226, MTRFR, SHC3, SIRPB1, GRM2, COL5A1, UBE2W, GATA2, ARHGEF10L, ZIC5, DSE, ASPNAT, ZNF438, CCNF, EFCAB11, SOX5, THAP2,
TIMM8B, ERC2, ST3GAL6-AS1, MIA3, OTUD7B, ENG, CCDC85C, ZBTB4, CRKL, RNF214, NSF, FGD4, CTNNA2, SAXO6, COL24A1, PKD1, PCDH9, ZNF616, ADAMDEC1, SPATS1, CARMIL3, SAP30BP, PAIP2B, SRSF10, SEMA3D,
SLC39A14, ATP6V1G3, PPP3R2, ATP6V1G2, MND1, PRSS30P, ST6GAL1, LOC253842, EDA2R, PHF23, PPARA, WIPF2, C10orf90, KCNV1, HCG4, DLD, SLC11A2, HOXB3, ZNF282, HCG9, NR2F2, GATD3, LRRC19, TCF7L2, ERICH1,
SLC7A4, HBB, MXRA8, CALCRL, NSD3, SERPINF1, ELOA3P, QNG1, IKZF2, LOC389705, IGKV1-5, C2orf66, LAMB2P1, DMXL2, SASS6, KRTAP12-1, RBM27, PLA1A, LSM14B, TMC6, PRRX2, OVOL1, RAB11FIP4, SLC52A1, HECW2

Decreased expression (300):
ZNF181 PPL FAM91A1 EPHB2 ZNF24 GPATCH4 NSUN5P2 SF3A1 GRIA2 TRIB3 EPM2A SYTL3 KLHL21 NTF4 BCAR1 STPG2 MFSD6L LOC728175 PTPN7 VHLL LAMA3 SQSTM1 C20orf202 SPRY2 PI4KB
EPDR1 STX1A TMOD4 KLF7 TNF AMZ2P1 SNHG12 DAGLB EPS8L2 ZFAND2B SFT2D3 DDOST AKT1 GGT7 EDC3 MAST2 C8orf33 DNAH6 RAB32 SMAD7 KRTAP1-1 DRC12 KCNIP2 IL12A TRGV7
TRMT9B ZNF358 PSMA1 CDH26 APOBEC3F TOE1 ADPGK RRAGB PPEF1 KIF9 MAP4 NAA10 ATAD3B MICAL2 WDR1 ARHGAP27P1 FOXRED1 PHB1 PPP1R3B NDEL1 COMT CYC1 TRAF1 LDHA CRISPLD2
PSG1 ADGRF1 NCOA7 KIAA2013 HPCAL1 SRSF7 PITRM1 PIGQ ARL11 GBA2 TMEM230 RAB39A FLJ25715 RNASEH1 FNTA C6orf141 ZNF3 DPPA2 STOML2 PIK3C3 ACACB FBXW4 LINC00216 DOK7 TRIM44
FAM43A OR10J1 KIF6 LOC100128176 USP19 KIF24 MAFG TEX12 SERINC2 PDYN NUBP1 B4GALNT1 HCG4B GDF2 PKHD1L1 USP22 MAGED2 PRAMEF8 CTSC SMPDL3B ATG16L2 AGTR2 GPC6 ANGPTL4 EXOC3-AS1
CCL20 MYD88 HTT SWI5 LDLR PTGS1 FBLN5 CDK5RAP3 PLEK2 PVR EYS SCRN2 TRIML2 PGAM5 LOC100131564 LZTR1 AMT SEC24B-AS1 IER3 TRPC4 TUBA4A ZNF335 TUBA1C TNFRSF11A CGB2
WDR31 MRPL49 LGMN ZNF414 LIMD2 ARF1 DNLZ LOC100128922 HSD17B7P2 MARK3 SHKBP1 PCGF2 VWA3B PKD1L1-AS1 CLTCL1 QSOX2 KRT16P2 C7orf25 TSHZ3 EPS15L1 SLC26A4 TXNRD2 IKBKG ANKRD20A5P ARID5A
SPRING1 NOB1 STXBP2 FAHD2CP PSAP FLNB ZFP57 VPS39 SNX17 ZNF195 MRPS30 DMAC2 TNFAIP8 TEF SLC25A27 SH3RF2 TRAF3IP2 TMEM69 ARAF PIH1D1 LAIR1 ANXA13 LOC440040 AVEN SLN
SRP68 DHX38 FLII TEKTIP1 MMP9 A1BG-AS1 TNNT2 PPIL2 PSMD13 GPR21 ANAPC5 NUDT16 ECH1 WHR1 NUP188 MC2R SCG2 CBLC TSC2 MZT2B STK32A MYL10 SERPINE1 UBC AP5Z1
COQ9 GK2 AKTIP MARCHF6 ABCC8 TMEM62 SLC29A4 DSG4 ANOS1 WASHC1 CXCR3 POLA2 ASB8 SNORA70 CD40 GUCY2C TRAK1 NOTCH1 WARS1 TNS4 FGF17 VPS50 CDADC1 G6PC3 TBX18
FTSJ1 MBD1 BLID CD40LG C3orf80 DIMT1 ATP6V1E1 CD74 DNAJB12 NDUFA10 CLBA1 CSF2 ARV1 B4GALNT3 AP4M1 MED15 SPSB3 RPN2 PCDHGA12 SCFD1 ARHGDIA RAP1GAP2 TIMM44 DDX28 ACAP1
TC2N TATDN2 THNSL2 ADAP1 HMOX2 CCDC63 KCNS1 KLHL14 RAD23A ZIC4 DOK2 PILRA STX11 SLC25A4 TMED1 KIAA1755 DDX41 SELENOO WWTR1 LAMB3 TUBB2A AFAP1L2 ABCF1 ABCF2 TACO1

Gene set: A-Vietnam-1203_CIP048_RG3-2004(H5N1)mutPB2-627E_0Hour_None_GSE43203
Study: GSE43203
Link: http://www.ncbi.nlm.nih.gov/geo/query/acc.cgi?acc=GSE43203
